Organism: Homo sapiens
Source: Enrichr library LINCS L1000 Chem Pert
Set type: genes differentially expressed after treatment with a drug or compound
Resource: https://clue.io/

Up-regulated or higher (79):
- ABAT (4-aminobutyrate aminotransferase)
- ABCA5 (ATP binding cassette subfamily A member 5)
- ACTN1 (actinin alpha 1)
- ADH5 (alcohol dehydrogenase 5 (class III), chi polypeptide)
- AGO2 (argonaute RISC catalytic component 2)
- AK2 (adenylate kinase 2)
- ALDH18A1 (aldehyde dehydrogenase 18 family member A1)
- AMDHD2 (amidohydrolase domain containing 2)
- ANGPTL2 (angiopoietin like 2)
- ANXA4 (annexin A4)
- AOC4P (amine oxidase copper containing 4, pseudogene)
- AQP1 (aquaporin 1 (Colton blood group))
- ARHGAP28 (Rho GTPase activating protein 28)
- ARPP19 (cAMP regulated phosphoprotein 19)
- ASRGL1 (asparaginase and isoaspartyl peptidase 1)
- ATXN10 (ataxin 10)
- BATF (basic leucine zipper ATF-like transcription factor)
- BCLAF1 (BCL2 associated transcription factor 1)
- C11orf71 (chromosome 11 open reading frame 71)
- C1orf54 (chromosome 1 open reading frame 54)
- C2orf42 (chromosome 2 open reading frame 42)
- C5 (complement C5)
- CA12 (carbonic anhydrase 12)
- CAPN10 (calpain 10)
- CARMIL1 (capping protein regulator and myosin 1 linker 1)
- CBFA2T2 (CBFA2/RUNX1 partner transcriptional co-repressor 2)
- CCDC59 (coiled-coil domain containing 59)
- CCL25 (C-C motif chemokine ligand 25)
- CDC20 (cell division cycle 20)
- CDH3 (cadherin 3)
- CLDN7 (claudin 7)
- CLEC4A (C-type lectin domain family 4 member A)
- COL10A1 (collagen type X alpha 1 chain)
- COPZ2 (coat protein complex I subunit zeta 2)
- DAP (death associated protein)
- DHRS7 (dehydrogenase/reductase 7)
- DICER1 (dicer 1, ribonuclease III)
- DLGAP4 (DLG associated protein 4)
- DSG2 (desmoglein 2)
- DUSP5 (dual specificity phosphatase 5)
- ECH1 (enoyl-CoA hydratase 1)
- EI24 (EI24 autophagy associated transmembrane protein)
- ELAC2 (elaC ribonuclease Z 2)
- ESR1 (estrogen receptor 1)
- FAIM (Fas apoptotic inhibitory molecule)
- FBXL12 (F-box and leucine rich repeat protein 12)
- FOXC2 (forkhead box C2)
- FZD3 (frizzled class receptor 3)
- GABRB2 (gamma-aminobutyric acid type A receptor subunit beta2)
- GAR1 (GAR1 ribonucleoprotein)
- GPR107 (G protein-coupled receptor 107)
- HDGFL3 (HDGF like 3)
- HEMK1 (HemK methyltransferase 1, mitochondrial release factors N(5)-glutamine)
- HNF4G (hepatocyte nuclear factor 4 gamma)
- HOXA1 (homeobox A1)
- HSD17B11 (hydroxysteroid 17-beta dehydrogenase 11)
- HSPH1 (heat shock protein family H (Hsp110) member 1)
- IGHM (immunoglobulin heavy constant mu)
- KIF5C (kinesin family member 5C)
- LAP3 (leucine aminopeptidase 3)
- MNAT1 (MNAT1 component of CDK activating kinase)
- NAXD (NAD(P)HX dehydratase)
- NOTCH1 (notch receptor 1)
- NPTN (neuroplastin)
- NPTX1 (neuronal pentraxin 1)
- OR10H2 (olfactory receptor family 10 subfamily H member 2)
- PRCP (prolylcarboxypeptidase)
- PTK2B (protein tyrosine kinase 2 beta)
- PWP1 (PWP1 homolog, endonuclein)
- RASGRP2 (RAS guanyl releasing protein 2)
- RHOV (ras homolog family member V)
- SYK (spleen associated tyrosine kinase)
- SYP (synaptophysin)
- TAF1A (TATA-box binding protein associated factor, RNA polymerase I subunit A)
- TLCD3A (TLC domain containing 3A)
- TMCO1 (transmembrane and coiled-coil domains 1)
- TRIM13 (tripartite motif containing 13)
- TRPM3 (transient receptor potential cation channel subfamily M member 3)
- UTP14A (UTP14A small subunit processome component)

Down-regulated or lower (16):
GATA3, COPB2, PTK2, PUF60, ATP6V0A2, DNAH3, HLA-DMA, WDR83OS, CHRNA4, HLA-DRB6, PTPRC, POP4, CTNNA1, COL10A1, KNOP1, LINC01565

Gene set: CPC006 A375 6H-perhexiline maleate-10.0
